# CPC006 SW620 6H-mw-a1-12-10.0

Organism: Homo sapiens
Source: Enrichr library LINCS L1000 Chem Pert
Set type: genes differentially expressed after treatment with a drug or compound
Resource: https://clue.io/

Up-regulated or higher (137):
NOX4, DICER1, MIA2, CAT, PKP3, HIGD1B, MPIG6B, NBR1, POLG2, RFC2, DSG2, SLC19A4P, ASRGL1, AP2S1, ENSA, HNF4G, CPNE3, CA5BP1, CACNG5, BCLAF1, BATF, C1QA, SLC14A2, C6orf62, ABCA5,
C11orf71, DCHS2, PHGDH, TAF1A, TADA3, UBQLN2, CD44, KNL1, CMPK1, A4GALT, ITGB4, UBE2C, AQP1, HSPG2, SYK, CCR9, ASIC2, MTMR7, BAP1, APBA1, CALCRL, PPAN, CYP51A1, UTP14A, EIF5B,
ZNF329, NOTCH1, PTK2B, DGCR11, NPTX1, HOMER2, VWA7, ATP2B3, CCDC59, CYLD, MAP2K2, ARL6IP1, ESR1, C1orf35, ELAC2, DCTD, JPT2, DYRK1B, RITA1, CLCN7, CLU, ADRA2A, KDM4C, NABP1, HUS1,
HIGD2A, LRPAP1, NREP, CCL25, KXD1, BMP10, EN1, CEP68, DTL, BSPRY, CDKN2A, HSP90B1, HAVCR1, NR0B2, DTNA, ABCF2, CHD5, ARHGAP35, RNF34, INVS, RAD50, ICOS, MEIS3P1, CCNA2, EI24,
FOXC2, ANKRD10, CENPC, CAPRIN1, TCP10L3, AASS, UBE3B, EIF1AX, ACTG1, H4C4, LAP3, BRMS1, ANKRD36BP2, FBXO9, COL1A1, MT1G, ADRA2B, NCR3, AURKA, CCZ1, SH3BP5, P4HA2, MELK, CTF1, GZMA,
PRCP, OR10H2, CDK12, GHITM, FGF5, FNBP1, CHD8, CDH3, CCND2, DMWD, NPHP4, ADH5

Down-regulated or lower (44):
AAK1, ABCC3, ABHD6, ALDH6A1, ALDOA, APOC4, ARL6IP4, ASGR2, ATF6, ATXN7L1, BRCA2, CALM1, CASKIN2, CHCHD7, CLCN7, CLEC1B, CNTNAP1, COPB2, CPNE6, DCK, DHTKD1, DKC1, DMPK, DNAJB1, DOP1A,
DTNB, EEF1G, ENDOU, GATA3, GINS1, GPRC5B, HLA-DQB1, IGF2R, IL13RA1, KAZN, KPLCE, NPR2, NTRK2, PSMB10, RBM6, TAC1, TLK2, WHRN, WSB1
